Gene list: LJP008 A549 24H-GSK-J2-1.11
Species: Homo sapiens
Database: Enrichr library LINCS L1000 Chem Pert
Set type: genes differentially expressed after treatment with a drug or compound
Resource: https://clue.io/

Up-regulated or higher (16):
CA12, CHI3L1, CHST2, DEPP1, EML3, GBP2, GSAP, GSDME, HLA-DMA, IGHMBP2, KRT16, LGALS8, MINDY1, NNT, PRUNE1, VEGFA

Down-regulated or lower (18):
- CXCL14 (C-X-C motif chemokine ligand 14)
- DHCR24 (24-dehydrocholesterol reductase)
- CEACAM6 (CEA cell adhesion molecule 6)
- MARCKS (myristoylated alanine rich protein kinase C substrate)
- UBE2E3 (ubiquitin conjugating enzyme E2 E3)
- S100P (S100 calcium binding protein P)
- TOB1 (transducer of ERBB2, 1)
- NTRK2 (neurotrophic receptor tyrosine kinase 2)
- VCAN (versican)
- CFD (complement factor D)
- NPY1R (neuropeptide Y receptor Y1)
- LMO2 (LIM domain only 2)
- DKK3 (dickkopf Wnt signaling pathway inhibitor 3)
- IGF1R (insulin like growth factor 1 receptor)
- ACAT2 (acetyl-CoA acetyltransferase 2)
- VPS35 (VPS35 retromer complex component)
- CRABP1 (cellular retinoic acid binding protein 1)
- IGL (immunoglobulin lambda locus)
